Gene set: Cyclosporin A_NCI-H1792
Species: Homo sapiens
Database: Harmonizome dataset Tahoe Therapeutics Tahoe 100M Perturbation Atlas
Description: Cyclosporin A perturbation in NCI-H1792 cell line (Tahoe Therapeutics)
Set type: drug perturbation
Association: gene-drug perturbation associations by differential expression of gene following drug perturbation
Measurement: gene expression by RNA-seq

Increased expression (100):
EEF2, GRB10, TRIO, VEGFA, MYC, MYH9, PABPC1, HNRNPA1, BHLHE40, NAV2, VIM, FLNB, NDRG1, RICTOR, P4HB, FAM13A, ITPR1, SREBF2, COPA, NPC1, ANXA2, SOD2, GPRC5A, WAC, OGA,
LOC112694756, RPLP0, UBR5, ANKRD11, RAB1A, TNIP1, IGFBP3, SMAD3, PTPRF, HIVEP2, CALR, DYNC1H1, FNDC3B, FAM20C, EIF3B, NFAT5, YBX1, UBR4, BACE2, EIF1, HSP90B1, CD109, ITCH, CEP250, HUWE1,
UBA6, SUN1, CNOT12, KCNMA1, NEDD4L, PDIA3, CABIN1, KMT2C, TAF15, KDM3A, NGLY1, APP, CSNK1A1, RPL23, MAP4K4, DSCAM, PJA2, RAB8B, ATP13A3, PRRC2C, SFTPA2, MLPH, RPL3, HDLBP, EIF3E,
NCOR2, FTH1, CANX, SEPTIN2, RACK1, ARHGEF2, STRN3, SIK3, PFKFB3, MAP2K1, NFE2L1, PTMA, B2M, FLNA, FN1, ACIN1, ARRDC3, SLC6A6, RPS8, MYOF, PFKP, ADAM17, SETD5, HELZ, MRPS6

Decreased expression (100):
- PDE4D (phosphodiesterase 4D)
- NRG1 (neuregulin 1)
- EFNA5 (ephrin A5)
- CD55 (CD55 molecule (Cromer blood group))
- CXCL8 (C-X-C motif chemokine ligand 8)
- DPYD (dihydropyrimidine dehydrogenase)
- MAGI2 (membrane associated guanylate kinase, WW and PDZ domain containing 2)
- LOX (lysyl oxidase)
- NAMPT (nicotinamide phosphoribosyltransferase)
- ITGA2 (integrin subunit alpha 2)
- TFPI2 (tissue factor pathway inhibitor 2)
- ANTXR2 (ANTXR cell adhesion molecule 2)
- STAT1 (signal transducer and activator of transcription 1)
- SIPA1L1 (signal induced proliferation associated 1 like 1)
- IMMP2L (inner mitochondrial membrane peptidase subunit 2)
- SDK1 (sidekick cell adhesion molecule 1)
- PITPNC1 (phosphatidylinositol transfer protein cytoplasmic 1)
- CDCP1 (CUB domain containing protein 1)
- HSPA5 (heat shock protein family A (Hsp70) member 5)
- AKAP12 (A-kinase anchoring protein 12)
- EDIL3 (EGF like and discoidin domains 3)
- SAMD9 (sterile alpha motif domain containing 9)
- PTGS2 (prostaglandin-endoperoxide synthase 2)
- MT2A (metallothionein 2A)
- RPS2 (ribosomal protein S2)
- MBD5 (methyl-CpG binding domain protein 5)
- PARP14 (poly(ADP-ribose) polymerase family member 14)
- PHLDA1 (pleckstrin homology like domain family A member 1)
- FUT8 (fucosyltransferase 8)
- HMGA2 (high mobility group AT-hook 2)
- DDX60L (DExD/H-box 60 like)
- SRGAP1 (SLIT-ROBO Rho GTPase activating protein 1)
- RAD51B (RAD51 paralog B)
- RAB27B (RAB27B, member RAS oncogene family)
- LRRC8C (leucine rich repeat containing 8 VRAC subunit C)
- WDPCP (WD repeat containing planar cell polarity effector)
- EXOC4 (exocyst complex component 4)
- MAML3 (mastermind like transcriptional coactivator 3)
- MECOM (MDS1 and EVI1 complex locus)
- GLIS3 (GLIS family zinc finger 3)
- STXBP5 (syntaxin binding protein 5)
- ETV6 (ETS variant transcription factor 6)
- ZC3H12C (zinc finger CCCH-type containing 12C)
- TIMP1 (TIMP metallopeptidase inhibitor 1)
- PLEKHA5 (pleckstrin homology domain containing A5)
- FBN1 (fibrillin 1)
- ASPH (aspartate beta-hydroxylase)
- EREG (epiregulin)
- CCSER1 (coiled-coil serine rich protein 1)
- INPP4B (inositol polyphosphate-4-phosphatase type II B)
- LRP1B (LDL receptor related protein 1B)
- DST (dystonin)
- IFI44 (interferon induced protein 44)
- MAML2 (mastermind like transcriptional coactivator 2)
- TBC1D5 (TBC1 domain family member 5)
- ARF4 (ARF GTPase 4)
- RHOBTB3 (Rho related BTB domain containing 3)
- LRMDA (leucine rich melanocyte differentiation associated)
- LRBA (LPS responsive beige-like anchor protein)
- TTC28 (tetratricopeptide repeat domain 28)
- ZBTB20 (zinc finger and BTB domain containing 20)
- HSP90AA1 (heat shock protein 90 alpha family class A member 1)
- FRMD4A (FERM domain containing 4A)
- IFIH1 (interferon induced with helicase C domain 1)
- USP34 (ubiquitin specific peptidase 34)
- KCNQ5 (potassium voltage-gated channel subfamily Q member 5)
- MSRB3 (methionine sulfoxide reductase B3)
- SEMA3C (semaphorin 3C)
- SYT1 (synaptotagmin 1)
- APBB2 (amyloid beta precursor protein binding family B member 2)
- IFI44L (interferon induced protein 44 like)
- ZNF804A (zinc finger protein 804A)
- MTSS1 (MTSS I-BAR domain containing 1)
- CSGALNACT1 (chondroitin sulfate N-acetylgalactosaminyltransferase 1)
- BCAS3 (BCAS3 microtubule associated cell migration factor)
- NAV3 (neuron navigator 3)
- ALCAM (activated leukocyte cell adhesion molecule)
- TRPS1 (transcriptional repressor GATA binding 1)
- TAPBP (TAP binding protein)
- TMEM165 (transmembrane protein 165)
- ANTXR1 (ANTXR cell adhesion molecule 1)
- ANK3 (ankyrin 3)
- ATM (ATM serine/threonine kinase)
- ADAMTS6 (ADAM metallopeptidase with thrombospondin type 1 motif 6)
- ATP2B1 (ATPase plasma membrane Ca2+ transporting 1)
- SERPINE2 (serpin family E member 2)
- MAN2A1 (mannosidase alpha class 2A member 1)
- CAMK1D (calcium/calmodulin dependent protein kinase ID)
- CDK6 (cyclin dependent kinase 6)
- TMEM131 (transmembrane protein 131)
- IQCJ-SCHIP1 (IQCJ-SCHIP1 readthrough)
- UBXN4 (UBX domain protein 4)
- SEC24A (SEC24 homolog A, COPII component)
- IL1B (interleukin 1 beta)
- SCAPER (S-phase cyclin A associated protein in the ER)
- PCBP2 (poly(rC) binding protein 2)
- CACNA2D3 (calcium voltage-gated channel auxiliary subunit alpha2delta 3)
- SCFD2 (sec1 family domain containing 2)
- EHBP1 (EH domain binding protein 1)
- NRP1 (neuropilin 1)
